# Berbamine (dihydrochloride)_NCI-H460

Organism: Homo sapiens
Source: Harmonizome dataset Tahoe Therapeutics Tahoe 100M Perturbation Atlas
Set type: drug perturbation
Association: gene-drug perturbation associations by differential expression of gene following drug perturbation
Measurement: gene expression by RNA-seq

Berbamine (dihydrochloride) perturbation in NCI-H460 cell line (Tahoe Therapeutics)

Increased expression (100):
- FN1 (fibronectin 1)
- RASSF8 (Ras association domain family member 8)
- CYP1B1 (cytochrome P450 family 1 subfamily B member 1)
- CD109 (CD109 molecule)
- IGFBP3 (insulin like growth factor binding protein 3)
- DCBLD2 (discoidin, CUB and LCCL domain containing 2)
- GDA (guanine deaminase)
- CD55 (CD55 molecule (Cromer blood group))
- SERPINE2 (serpin family E member 2)
- NEK7 (NIMA related kinase 7)
- PTPN12 (protein tyrosine phosphatase non-receptor type 12)
- SEMA3A (semaphorin 3A)
- NRCAM (neuronal cell adhesion molecule)
- SLC39A8 (solute carrier family 39 member 8)
- BZW1 (basic leucine zipper and W2 domains 1)
- PM20D1 (peptidase M20 domain containing 1)
- TPT1 (tumor protein, translationally-controlled 1)
- STC1 (stanniocalcin 1)
- KPNB1 (karyopherin subunit beta 1)
- SLC7A2 (solute carrier family 7 member 2)
- ZEB2 (zinc finger E-box binding homeobox 2)
- IFIH1 (interferon induced with helicase C domain 1)
- RPL35A (ribosomal protein L35a)
- NAMPT (nicotinamide phosphoribosyltransferase)
- ANXA2 (annexin A2)
- TBC1D8 (TBC1 domain family member 8)
- PTGR1 (prostaglandin reductase 1)
- ELL2 (elongation factor for RNA polymerase II 2)
- CTSC (cathepsin C)
- SERPINB2 (serpin family B member 2)
- TMX4 (thioredoxin related transmembrane protein 4)
- GPRIN3 (GPRIN family member 3)
- TFPI (tissue factor pathway inhibitor)
- ITPRID2 (ITPR interacting domain containing 2)
- COL5A2 (collagen type V alpha 2 chain)
- FNDC3B (fibronectin type III domain containing 3B)
- TNFRSF19 (TNF receptor superfamily member 19)
- HLA-B (major histocompatibility complex, class I, B)
- CDH11 (cadherin 11)
- GNPDA1 (glucosamine-6-phosphate deaminase 1)
- TBXT (T-box transcription factor T)
- ERO1A (endoplasmic reticulum oxidoreductase 1 alpha)
- SPAG9 (sperm associated antigen 9)
- ERRFI1 (ERBB receptor feedback inhibitor 1)
- PJA2 (praja ring finger ubiquitin ligase 2)
- EPB41L3 (erythrocyte membrane protein band 4.1 like 3)
- CENPF (centromere protein F)
- RPLP0 (ribosomal protein lateral stalk subunit P0)
- ATP2B1 (ATPase plasma membrane Ca2+ transporting 1)
- ESM1 (endothelial cell specific molecule 1)
- BIRC6 (baculoviral IAP repeat containing 6)
- LAMB1 (laminin subunit beta 1)
- LMNA (lamin A/C)
- RBPJ (recombination signal binding protein for immunoglobulin kappa J region)
- DPYD (dihydropyrimidine dehydrogenase)
- DDX60 (DExD/H-box helicase 60)
- SCD (stearoyl-CoA desaturase)
- PGK1 (phosphoglycerate kinase 1)
- CTSL (cathepsin L)
- FOXC1 (forkhead box C1)
- ADAMTS6 (ADAM metallopeptidase with thrombospondin type 1 motif 6)
- ZBTB38 (zinc finger and BTB domain containing 38)
- YWHAZ (tyrosine 3-monooxygenase/tryptophan 5-monooxygenase activation protein zeta)
- HLA-A (major histocompatibility complex, class I, A)
- BDNF (brain derived neurotrophic factor)
- ITGBL1 (integrin subunit beta like 1)
- MKI67 (marker of proliferation Ki-67)
- SEPTIN10 (septin 10)
- BCLAF1 (BCL2 associated transcription factor 1)
- TMSB4X (thymosin beta 4 X-linked)
- EIF4H (eukaryotic translation initiation factor 4H)
- RAPGEF2 (Rap guanine nucleotide exchange factor 2)
- PRKD3 (protein kinase D3)
- CDK17 (cyclin dependent kinase 17)
- UGCG (UDP-glucose ceramide glucosyltransferase)
- SLC16A3 (solute carrier family 16 member 3)
- INHBA (inhibin subunit beta A)
- PRSS23 (serine protease 23)
- SLC38A2 (solute carrier family 38 member 2)
- TENT5A (terminal nucleotidyltransferase 5A)
- MAP3K2 (mitogen-activated protein kinase kinase kinase 2)
- HLA-C (major histocompatibility complex, class I, C)
- SLK (STE20 like kinase)
- SCCPDH (saccharopine dehydrogenase (putative))
- CRLF2 (cytokine receptor like factor 2)
- SRGAP1 (SLIT-ROBO Rho GTPase activating protein 1)
- HIF1A (hypoxia inducible factor 1 subunit alpha)
- BCAR3 (BCAR3 adaptor protein, NSP family member)
- SFTPA2 (surfactant protein A2)
- ARRDC3 (arrestin domain containing 3)
- CNOT2 (CCR4-NOT transcription complex subunit 2)
- TPM4 (tropomyosin 4)
- IFIT1 (interferon induced protein with tetratricopeptide repeats 1)
- OASL (2'-5'-oligoadenylate synthetase like)
- HNRNPK (heterogeneous nuclear ribonucleoprotein K)
- ITGB5 (integrin subunit beta 5)
- NDRG1 (N-myc downstream regulated 1)
- SF3B1 (splicing factor 3b subunit 1)
- TPI1 (triosephosphate isomerase 1)
- PDE4B (phosphodiesterase 4B)

Decreased expression (100):
- PDE4D (phosphodiesterase 4D)
- PDE10A (phosphodiesterase 10A)
- TMSB10 (thymosin beta 10)
- RPS27A (ribosomal protein S27a)
- HSPA5 (heat shock protein family A (Hsp70) member 5)
- HSP90B1 (heat shock protein 90 beta family member 1)
- UBC (ubiquitin C)
- RPS12 (ribosomal protein S12)
- NPM1 (nucleophosmin 1)
- ASPH (aspartate beta-hydroxylase)
- EEF2 (eukaryotic translation elongation factor 2)
- PRKN (parkin RBR E3 ubiquitin protein ligase)
- IMMP2L (inner mitochondrial membrane peptidase subunit 2)
- GAPDH (glyceraldehyde-3-phosphate dehydrogenase)
- VIM (vimentin)
- NAP1L1 (nucleosome assembly protein 1 like 1)
- EIF4A1 (eukaryotic translation initiation factor 4A1)
- MT2A (metallothionein 2A)
- RPL23 (ribosomal protein L23)
- NALF1 (NALCN channel auxiliary factor 1)
- RPL37A (ribosomal protein L37a)
- ADGRD1 (adhesion G protein-coupled receptor D1)
- RPL26 (ribosomal protein L26)
- MAML3 (mastermind like transcriptional coactivator 3)
- CXCL8 (C-X-C motif chemokine ligand 8)
- PDE3A (phosphodiesterase 3A)
- COL4A5 (collagen type IV alpha 5 chain)
- HSP90AB1 (heat shock protein 90 alpha family class B member 1)
- ATP1B3 (ATPase Na+/K+ transporting subunit beta 3)
- FTL (ferritin light chain)
- RPS6 (ribosomal protein S6)
- KYNU (kynureninase)
- RPS3 (ribosomal protein S3)
- PCBP2 (poly(rC) binding protein 2)
- RPL12 (ribosomal protein L12)
- AHNAK (AHNAK nucleoprotein)
- RAD51B (RAD51 paralog B)
- DPP10 (dipeptidyl peptidase like 10)
- GRAMD1B (GRAM domain containing 1B)
- RPL31 (ribosomal protein L31)
- LIMCH1 (LIM and calponin homology domains 1)
- INTS6 (integrator complex subunit 6)
- LSAMP (limbic system associated membrane protein)
- DYNC1H1 (dynein cytoplasmic 1 heavy chain 1)
- P4HB (prolyl 4-hydroxylase subunit beta)
- PDIA4 (protein disulfide isomerase family A member 4)
- ENO1 (enolase 1)
- PTPRM (protein tyrosine phosphatase receptor type M)
- RPS19 (ribosomal protein S19)
- ZNF638 (zinc finger protein 638)
- SET (SET nuclear proto-oncogene)
- DNAJC5 (DnaJ heat shock protein family (Hsp40) member C5)
- PRELID2 (PRELI domain containing 2)
- CADM2 (cell adhesion molecule 2)
- SMOC1 (SPARC related modular calcium binding 1)
- RPLP2 (ribosomal protein lateral stalk subunit P2)
- HDAC4 (histone deacetylase 4)
- AUTS2 (activator of transcription and developmental regulator AUTS2)
- FMNL2 (formin like 2)
- RPS8 (ribosomal protein S8)
- PCBP3 (poly(rC) binding protein 3)
- RPL4 (ribosomal protein L4)
- ZSWIM6 (zinc finger SWIM-type containing 6)
- PDLIM5 (PDZ and LIM domain 5)
- DST (dystonin)
- TAF1D (TATA-box binding protein associated factor, RNA polymerase I subunit D)
- RPLP1 (ribosomal protein lateral stalk subunit P1)
- RPL36 (ribosomal protein L36)
- ANTXR1 (ANTXR cell adhesion molecule 1)
- RPS27 (ribosomal protein S27)
- DENND1A (DENN domain containing 1A)
- NT5C2 (5'-nucleotidase, cytosolic II)
- HSPA9 (heat shock protein family A (Hsp70) member 9)
- RPS29 (ribosomal protein S29)
- CACNA2D3 (calcium voltage-gated channel auxiliary subunit alpha2delta 3)
- SQSTM1 (sequestosome 1)
- EEF1G (eukaryotic translation elongation factor 1 gamma)
- CTIF (cap binding complex dependent translation initiation factor)
- RPL5 (ribosomal protein L5)
- VMP1 (vacuole membrane protein 1)
- HSPD1 (heat shock protein family D (Hsp60) member 1)
- EFNA5 (ephrin A5)
- RPS4X (ribosomal protein S4 X-linked)
- PDE7B (phosphodiesterase 7B)
- CANX (calnexin)
- MBD5 (methyl-CpG binding domain protein 5)
- RPL17-C18orf32 (RPL17-C18orf32 readthrough)
- RPL28 (ribosomal protein L28)
- RPL35 (ribosomal protein L35)
- CTBP2 (C-terminal binding protein 2)
- PKM (pyruvate kinase M1/2)
- GBE1 (1,4-alpha-glucan branching enzyme 1)
- GIGYF2 (GRB10 interacting GYF protein 2)
- VCL (vinculin)
- RPL37 (ribosomal protein L37)
- HNRNPC (heterogeneous nuclear ribonucleoprotein C)
- PABPC1 (poly(A) binding protein cytoplasmic 1)
- FLNB (filamin B)
- RPS2 (ribosomal protein S2)
- RBM25 (RNA binding motif protein 25)
